# LJP005 MCF7 24H-TWS-119-10

Organism: Homo sapiens
Source: Enrichr library LINCS L1000 Chem Pert
Set type: genes differentially expressed after treatment with a drug or compound
Resource: https://clue.io/

Up-regulated or higher (40):
ARHGEF3, CHN1, CLGN, COL18A1, CXCL14, CXCR4, DKK1, ENPP4, FADS1, GRB7, GULP1, HERPUD1, HMGN3, IFI27, KIF20A, MTSS1, NFIB, NPTX2, OSBPL10, P4HB, PDZK1, PRKAR2B, PTGS1, RAB29, RAI14,
RAMP1, RBP1, RFX5, RSRP1, SCGB1D2, SCGB2A1, SEC62, SERPINA5, SERPINF1, SLPI, SYNGR2, THBS1, TMT1A, WASHC4, WWC1

Down-regulated or lower (33):
ADH1B, AKAP7, AMIGO2, ANXA10, BNIP3L, CADM1, CCND1, CCNE2, CYP1B1, DTL, DUOX2, EIF5A, F2RL1, FABP5, GATA6, GPRC5A, HILPDA, HK2, HPGD, ID2, INPP4B, ITM2A, MCM2, MCM6, MYC,
NAMPT, PTGER4, PTGS2, RANBP1, RRM2, SPP1, TMEM100, ZEB2
